Organism: Rattus norvegicus
Source: Enrichr library DrugMatrix
Set type: genes differentially expressed in rat or human cells and tissues after a compound
Resource: https://ntp.niehs.nih.gov/drugmatrix/

Up-regulated or higher (319):
Sod2, Pole4, Wsb2, Gclc, Snw1, Atp6v1h, Selenop, Btg2, Kmo, Zfp524, Gclm, Rbbp7, Itm2c, Wdfy1, Acta2, Txn1, Fbl, Naxe, Magt1, UGT1A6, Dusp2, Ube2b, Asrgl1, Hprt1, Mrpl15,
Ctsf, Abcb10, Hnrnpk, Aadat, Nfe2l2, Cisd1, Arl2bp, Thada, Hspa5, Glul, Mtmr6, Herpud1, Cth, Lamp2, Dpp7, Eif2s2, Vmp1, Puf60, LOC690109, Glyatl2, Cpt1a, Egln1, Alb, Spp1, Lhpp,
F3, Ldhal1, Pck1, Tprkb, Hnrnpa1, Sephs1, Eef1b2, Wdr12, Clp1, Hibadh, Acadl, Klf9, Ip6k1, Mfn2, Vnn1, Tsc22d1, Fuca1, Arpin, Ovca2, Cdc50a, Uso1, Polg2, Dnaja2, Rab6a, Acaa2,
Eif5, Bri3, Slc22a12, Rps11, Atp5f1d, Swi5, Ppp2cb, Suclg1, Macrod1, Mme, Adamts1, Slc38a3, Arl8b, Atp6v1a, Rps20, Tceal9, Pgap6, Mapk6, Rnps1, Slc25a10, Btf3, Sik1, Churc1, Ephx2, S100b,
Txndc12, B3GNT1, Adi1, Ddx50, Etfb, Mrps7, Prps1, Ugp2, Cmbl, Gspt1, Bcas2, Mrps31, Anp32e, Lamtor2, Ddc, Gadd45gip1, Adss2, Mrpl28, Chordc1, Lyz2, Ndufb11, Acox1, Txnip, Psmb4, Lrpap1,
Snx5, Hspe1, Atp5f1a, Nr1d2, Rpsa, Lyplal1, Napa, Decr1, Pxmp4, Clta, Xylb, Rrp7a, Ccdc59, Slc38a2, Pex13, Dusp5, Rab11a, Junb, Eif2s1, Atp5f1c, Bzw1, Agxt2, Cyp2e1, Eci3, Klf15,
Tdrd7, Slc7a12, Dync1li2, C18h18orf32, Sccpdh, Purb, Acadvl, Laptm4b, Sdf2l1, Tmbim6, Ipmk, Ubqln1, Auh, Slc25a20, Id3, Rgs2, Serp1, Gstp1, Pdia3, Ifrd1, Mgp, Itgb1, Fth1, Plekhb2, Ftcd,
Snrpb, Ezr, Osgin1, Snn, Gadd45a, Rpl10, Hspa4, Ppp1r1a, Gsta2, Phb2, Vdac3, Chmp5, LOC302085, Per1, Ehhadh, LOC103690178, Memo1, Zfp36l1, Psma4, Depp1, Usf2, Cdh1, Gdf15, Egf, Ldha,
Mknk1, Calml4, Tmlhe, Bdh2, Slc35b3, Tfrc, Kgd4, Ctsh, Mrps35, Ccl6, Cryab, Gstt3, Ppp1cb, Npm1, Iah1, Cryz, Degs1, Secisbp2l, Pcbp1, Spcs3, Atp1b1, Higd2a, Nnt, Rnpep, Creg1,
Ppcs, Ubl3, Sub1, Slc27a2, Lad1, Hspa8, Rab11b, Atp6ap2, Adtrp, Esd, Psmd12, LOC120102456, Ppp2ca, Atp5pb, Dus1l, Tmem205, Tmem252, Acy1, Tomm20, Mrfap1, Bmp4, Tgif1, Fmo3, Epcam, Hadhb,
Gbe1, Chchd4, Fam120a, Mettl3, Tsen34, Cdo1, Pttg1ip, Jun, Echs1, Immt, Farsb, Stard7, Cyb5a, Acaa1b, Lias, Nudt4, Slc6a13, Hnmt, Ppp1r1b, Acsl1, Rida, Ndfip1, Septin4, Fst, Rtl8a,
Crat, Gem, Plod2, Cbr4, Rdh16, Ncbp1, Lrfn4, Pgrmc1, Atp1b3, Ankrd13c, Ccni, Egr1, G3bp2, Fundc1, Zfp36, Akr7a3, Ran, Pxmp2, Zfp354a, Id4, Fos, Scp2, Psma5, Mtarc1, Ivd,
Slc25a25, Ctsl, Canx, P4hb, Slc25a30, Cd74, Hdac6, Dync1i2, Pyroxd2, Acss2, Hk1, Vegfa, Cand1, Smad4, Nit1, Cebpd, Crot, Pbld1, Tst

Down-regulated or lower (281):
Thnsl2, Cops9, Smad5, Sat2, Rab17, Rac1, Enpp3, Pitpna, Wls, Nedd4, Nt5e, Htra1, Tmem50a, Cltrn, Rtcb, Igfbp3, RGD1565157, Hand1, Pts, Stt3b, Rbis, Slc19a1, Ndufs7, Pecr, Prkar2a,
Atp5mc2, Gsta3, Mtarc2, Coq8b, Col6a3, Atp5po, Pfdn1, Kiaa1191, Tubb4b, Spp2, Mpc1, Sparc, Retsat, Cbs, Mat2b, Crym, Cbx6, Gucy1b2, Trim35, Tmem256, Dio1, Atrnl1, Adora3, Psph, Ap2m1,
Cx3cl1, Psmb3, Hnrnpm, Cxxc5, Tuba1b, Rbp1, H1f0, Npc2, Sumo3, Dynll1, Banf1, Fbp1, Apoe, Tbca, Fuom, Micos10, Med20, Zeb1, Chst10, Lgals3bp, Washc5, LOC685548, Haao, Gsap, Msrb1,
Dusp7, Atp5mc1, Ivns1abp, Acsl4, Kcna2, Mrps25, Galnt11, Ndrg1, Nptxr, Sod1, Ndufb5, Atp6v0e2, Rps10, Slc37a4, Dao, Bkgd, Stmp1, Crtap, Cdc42, Slc22a18, Med1, Mpdu1, Enpep, Dapk1, Hadh,
Ndufb10, Nrep, Hsd11b2, Prkra, Anpep, Gal, Cox18, Nedd8, Cox5a, Nsmaf, Ppp1cc, Defb1, Tmem39b, Sf3b2, St3gal6, Dcxr, Hsbp1, Khk, Kifc1, Tln1, Hmga2, Zfp219, Rpl12, Nit2, Mdh2,
Dnpep, Wdr83os, Mcrip2, Pgam1, Chd4, Tmed2, Vps25, Slc16a1, Nherf1, Tagln2, Cyp4a8, Cd63, Marchf6, Slc4a4, Abhd14b, Lamtor1, Alcam, HIST1H4B, Pabir1, Ninj1, Tspyl4, Emc3, Vdac2, Ndufa3, Lmcd1,
Nsa2, Igsf11, Bach1, Tspan3, Rfx7, Tpt1, Rps15, Tbce, Pcolce, Trappc2, Grhpr, Bmal1, Atp5mc3, Ubr4, Coprs, Erp29, Wfdc2, RGD1561181, Ces1e, Tacr1, Uqcrh, Golga7, Odc1, Rpl23, Klc1,
Araf, Eif4e2, Tnfrsf11b, Dars1, Idh3g, Lamp1, Fbxw5, Fads1, Tgm2, Nme2, Rpl6, Psme1, Mbd3, Ahcy, Gatm, Slc7a7, Sc5d, Slc22a2, Pgk1, Larp4b, Prph, Eln, Dek, Clcc1, Inpp5f,
Maf, Rpl32, Ehd1, Src, Sult1c2a, Sptbn1, Cfl1, Furin, Glmp, Guk1, Cycs, Rack1, Tpcn1, Chchd3, Popdc2, Gpx3, Tmem51, Cstb, Scoc, Fbln5, Apcs, Sesn1, Clcn1, Coa5, Fxyd2,
Plac8, Abca2, Rps19, Cox10, Dctpp1, Pdzk1ip1, Flna, Inhbe, Hao2, Tmed10, Grn, Mpst, Emc10, Gc, Myh9, Cops2, Ibsp, Akr1a1, Dnajc15, Acadm, Pi4ka, Slc17a5, Atp5mf, Mrpl16, Uty,
Pitpnb, Glod5, Rufy3, Calm3, Sert1, LOC100910973, Usp5, Nlgn2, Rnh1, Lrp2, Comt, Rab29, Oplah, Reck, Psmd2, Tmpo, Kank1, Fmo1, Dram2, Pcsk7, Prdx2, Cotl1, Tmed9, Folr1, Papss1,
Stat3, Tff3, Rhoc, Wbp2, Nlrp6, Osbpl9

Set: Finasteride-800 mg/kg in Corn Oil-Rat-Kidney-1d
